Organism: Homo sapiens
Source: Enrichr library LINCS L1000 Chem Pert
Set type: genes differentially expressed after treatment with a drug or compound
Resource: https://clue.io/

Up-regulated or higher (51):
- AASS (aminoadipate-semialdehyde synthase)
- ABCA4 (ATP binding cassette subfamily A member 4)
- ACSBG1 (acyl-CoA synthetase bubblegum family member 1)
- ACVR1 (activin A receptor type 1)
- ADCY2 (adenylate cyclase 2)
- ADH5 (alcohol dehydrogenase 5 (class III), chi polypeptide)
- ANK2 (ankyrin 2)
- AP3D1 (adaptor related protein complex 3 subunit delta 1)
- APBA1 (amyloid beta precursor protein binding family A member 1)
- APC2 (APC regulator of Wnt signaling pathway 2)
- ARHGAP22 (Rho GTPase activating protein 22)
- ARHGAP35 (Rho GTPase activating protein 35)
- BIRC2 (baculoviral IAP repeat containing 2)
- BMP15 (bone morphogenetic protein 15)
- BRAP (BRCA1 associated protein)
- BTF3P11 (basic transcription factor 3 pseudogene 11)
- CNPPD1 (cyclin Pas1/PHO80 domain containing 1)
- COLGALT2 (collagen beta(1-O)galactosyltransferase 2)
- DBH (dopamine beta-hydroxylase)
- DCK (deoxycytidine kinase)
- DICER1 (dicer 1, ribonuclease III)
- DR1 (down-regulator of transcription 1)
- EIF3M (eukaryotic translation initiation factor 3 subunit M)
- ERAL1 (Era like 12S mitochondrial rRNA chaperone 1)
- ERG28 (ergosterol biosynthesis 28 homolog)
- ESR1 (estrogen receptor 1)
- EYA2 (EYA transcriptional coactivator and phosphatase 2)
- FAIM (Fas apoptotic inhibitory molecule)
- FSTL3 (follistatin like 3)
- GABRP (gamma-aminobutyric acid type A receptor subunit pi)
- GHR (growth hormone receptor)
- GTF2H3 (general transcription factor IIH subunit 3)
- IGFBP1 (insulin like growth factor binding protein 1)
- IGFBP2 (insulin like growth factor binding protein 2)
- MTMR7 (myotubularin related protein 7)
- NKAPD1 (NKAP domain containing 1)
- NRG1 (neuregulin 1)
- PPP1R17 (protein phosphatase 1 regulatory subunit 17)
- PSMB8 (proteasome 20S subunit beta 8)
- PTK2B (protein tyrosine kinase 2 beta)
- RAP1GAP (RAP1 GTPase activating protein)
- RHOV (ras homolog family member V)
- RNASET2 (ribonuclease T2)
- SLC2A6 (solute carrier family 2 member 6)
- SNHG20 (small nucleolar RNA host gene 20)
- STAT3 (signal transducer and activator of transcription 3)
- STIMATE (STIM activating enhancer)
- TANK (TRAF family member associated NFKB activator)
- TCP11L1 (t-complex 11 like 1)
- UTP25 (UTP25 small subunit processome component)
- ZC3H7B (zinc finger CCCH-type containing 7B)

Down-regulated or lower (37):
TFDP1, ZXDC, PRUNE1, ZNF787, MYL9, CHIC2, DAXX, ATP8B2, TPM1, OXCT1, CDH3, CNIH1, APAF1, HROB, ZNHIT6, ZNF783, ZNHIT2, CDK13, GFI1B, ZNHIT3, CD3G, SNTB2, GRK3, ZNF79, MELK,
RPN1, ZXDB, BAD, CD4, TAOK2, ACOX1, ENOPH1, RASGRP2, CROCCP3, APOOL, LSR, ASB1

Set: CPC012 MCF7 6H-BRD-A27640568-10.0
